Sum52Pe Treated Pi3K-Mtor Inhibitors GSE123740 1
Homo sapiens, Enrichr library RNAseq Automatic GEO Signatures Human

Study: GSE123740
Set type: genes differentially expressed between conditions of a GEO RNA-seq study

Up-regulated or higher (250):
ACTB, ACTG1, ACTN4, ADGRF1, AGR2, ALCAM, ANKRD30A, ANLN, ANXA6, ARHGAP11A, ARHGAP11B, ARRDC3, ASF1B, ASPM, ATP10A, ATP8A2P1, AURKA, B4GALT5, BCAR3, BCAS1, BCL2L1, BCL6, BICDL1, BMP4, BORA,
BTG2, BUB1, C1GALT1C1, C1orf116, C1orf21, C6orf141, CA12, CABLES1, CACNG4, CALM3, CAPN9, CCN1, CCN2, CCNA2, CCNB1, CCNB2, CCNF, CCNG2, CD36, CD59, CD9, CDC42EP3, CDCA2, CDCA8, CDK5RAP2,
CDKN2C, CENPE, CENPF, CENPI, CERT1, CHPT1, CIP2A, CIT, CKAP2, CKS2, CNTRL, CNTROB, CORO2B, CRIM1, CSRNP1, CTD-3074O7.11, CXCL13, CYP4Z1, DEPDC1B, DHCR24, DHFR, DKK1, DLGAP5, DMPK, DNAJA1,
DQX1, DUSP1, DYNLL1, ECT2, EDN1, EDN2, EFEMP1, EHD2, ELAPOR1, ELF3, EMP1, EMP2, ENC1, EPB41L2, ERBB2, ERCC6L, F3, FAM13A, FAM43A, FASN, FBXO32, FOXA1, GCA, GLI3, GLUL,
GPRC5A, GPSM2, GSTT2B, GTSE1, H1-2, H2AX, H2AZ2, H4C14, HEXIM1, HJURP, HMGB2, HMGB3, HMMR, HSD17B13, HSP90AA1, HSPA1A, HSPA1B, HSPA2, HSPA8, HSPH1, IQGAP3, JUN, KIF14, KIF18B, KIF20A,
KIF20B, KIF2C, KIFC1, KLF2, KLF4, KLF6, KLHDC7A, KLK5, KNL1, KPNA2, KRT15, KRT23, KRT4, LAMB1, LIMA1, LIPH, LMNB1, LNPK, LPCAT1, MBIP, MCM4, MCM5, MCM6, MGP, MIS18BP1,
MLPH, MOV10, MS4A7, MT2A, MUC1, MXD3, MYL6, NCAPD2, NCAPG, NEDD4L, NEK2, NR2F2, NUSAP1, OSBPL9, OSR2, OTULINL, P2RY1, PDE8B, PGM5, PIF1, PIMREG, PKHD1L1, PLCD3, PLEKHM1P1, PLK1,
PRC1, PREP, PREX1, PRPS1, PRSS23, PSCA, PSRC1, PTCHD1, PTGER4, PTPN14, PTTG1, RACGAP1, RBMX, RBPMS, RHOB, RIN2, SACK1D, SAMD9, SAT1, SCNN1A, SCRN2, SELENBP1, SFPQ, SGK1, SGO2,
SLC12A2, SLC22A23, SLC24A3, SLC2A12, SLC40A1, SMC4, SOX9, SPAG5, SPINK5, SPSB1, SPTSSB, SRGAP2, SRRT, SRSF2, STAT6, STK39, STOM, SYBU, TACC3, TBC1D2, TBPL1, TENT5B, TFRC, TGFB2, TGFBR3,
TMEM131L, TMEM139, TMEM50B, TMEM54, TMPRSS2, TMT1A, TMTC1, TNFSF10, TNS4, TOP2A, TPM4, TPX2, TRERF1, TRIM29, TROAP, TTK, TUBA1B, TUBB4B, TYMS, UGDH, VEPH1, VWA1, ZFP36L2, ZNF552, ZWINT

Down-regulated or lower (250):
AARS1, ABCA12, ABCB6, ABCC2, ABCC3, ABCG1, ABLIM3, ACSL1, ADA, ADAM9, ADGRA2, ADGRG1, ADM2, AIF1L, ALDH3B2, ALPK1, ARHGAP26, ARHGEF2, ARK2C, ARRDC4, ASCC1, ASNS, ASS1, ATF3, ATF4,
ATP2C2, BEST1, BEX2, C19orf48P, CARS1, CASP14, CBS, CBX4, CCNB1IP1, CDH1, CDKN1A, CEBPG, CES1, CHAC1, CHN2, CLCA2, CLGN, CLIC4, CLIP1, CNOT6LP1, CREG1, CSF2RB, DDC, DDIT3, DDIT4,
DDX21, DGAT2, DHRS3, DKC1, DNAJA3, DNAJC10, DTD1, DUSP5, DUSP6, EIF1, EIF2S2, EIF4EBP1, EIF4G3, ENTPD6, EPRS1, ERN1, ESRP1, ESYT1, ETV4, ETV5, FAIM2, FAM120A, FGD5, FHL2, FOXK2,
FUT1, FUT3, G6PD, GAB2, GADD45A, GARS1, GDF15, GFPT1, GHITM, GPAT3, GPCPD1, GPT2, GRPEL2, GSK3B, GTPBP2, HACD2, HAX1, HEPHL1, HERPUD1, HRK, HSPA9, HYOU1, IARS1, IBTK, ICOSLG,
IDH1, IFRD1, IGHE, INHBE, INKA2, ISCU, ITGA5, ITGA6, KAZN, KCMF1, KCNG1, KCNJ12, KEL, KIF21B, KLF10, KLHDC7B, KLHL5, KNDC1, KRT7, KRT81, KRT86, L1CAM, LAD1, LAMP3, LGALS12,
LHFPL2, LMO4, LONP1, LRPPRC, LRRC59, LRRC8D, MAK16, MAL2, MAP4, MAPK6, MARK1, MARS1, MCCC2, MCFD2, ME1, MIA2, MKNK2, MOCOS, MTHFD1L, MYC, MYCL, MYO10, NAA10, NANOS1, NARS1,
NECTIN1, NEDD4, NFE2L1, NIBAN1, NUCB2, NUPR1, ONECUT2, PABPC1L, PCK2, PDK1, PHGDH, PITPNM3, PLD2, PLXDC2, POLR3D, POPDC1, POPDC3, PRELID1, PSPH, PTP4A2, PTPDC1, PYCR1, PYGB, RAB3GAP1, RAP1GAP,
RAPGEF3, RAPH1, RBCK1, RGS3, RIPOR3, RNF152, RNF185, RNF187, RP5-1187M17.10, RRP12, S100A9, SARS1, SCD, SCN4A, SCYL2, SEL1L, SESN2, SH3BP2, SHMT2, SLC13A3, SLC1A4, SLC1A5, SLC31A1, SLC3A2, SLC4A8,
SLC6A6, SLC6A9, SLC7A1, SLC7A11, SLC7A5, SLCO5A1, SLPI, SNHG32, SORD, SPARC, SPIRE1, SRM, SRXN1, STC2, STK17B, STK40, TARS1, TBC1D16, TCEA1, TCIM, TGM1, THRSP, TIMM44, TMEM123, TMIE,
TNFRSF10B, TOP1, TPD52L1, TRIB3, TRIL, TRIM16, TRPV6, TSEN15, TTC39B, ULK1, UNC5B, USP3, VAT1, VEGFA, VHL, WARS1, WNT4, XPOT, XXBAC-BPG246D15.9, YARS1, YBX3, ZBED3, ZFAND1, ZNF598, ZNF780A
